BRD-K28115298_-666_MCF7_24.0_h_10.0_um
Homo sapiens, Harmonizome dataset LINCS L1000 CMAP Signatures of Differentially Expressed Genes for Small Molecules

Set type: small molecule perturbation
Association: gene-small molecule associations by differential expression of gene following small molecule perturbation
Measurement: gene expression by L1000 assay

Increased expression (147):
- LMCD1 (LIM and cysteine rich domains 1)
- CD36 (CD36 molecule (CD36 blood group))
- DDIT4 (DNA damage inducible transcript 4)
- ANXA6 (annexin A6)
- HEBP1 (heme binding protein 1)
- UCP2 (uncoupling protein 2)
- PLAU (plasminogen activator, urokinase)
- FOXO3 (forkhead box O3)
- PLS1 (plastin 1)
- VTCN1 (V-set domain containing T cell activation inhibitor 1)
- CARMIL1 (capping protein regulator and myosin 1 linker 1)
- TCIM (transcriptional and immune response regulator)
- CRABP1 (cellular retinoic acid binding protein 1)
- KLF10 (KLF transcription factor 10)
- LPCAT1 (lysophosphatidylcholine acyltransferase 1)
- S100P (S100 calcium binding protein P)
- DUSP4 (dual specificity phosphatase 4)
- MMD (monocyte to macrophage differentiation associated)
- KRT23 (keratin 23)
- RBP4 (retinol binding protein 4)
- FOXO4 (forkhead box O4)
- H3-3B (H3.3 histone B)
- RHOB (ras homolog family member B)
- CP (ceruloplasmin)
- COMP (cartilage oligomeric matrix protein)
- PAPSS2 (3'-phosphoadenosine 5'-phosphosulfate synthase 2)
- ABLIM1 (actin binding LIM protein 1)
- SLC11A2 (solute carrier family 11 member 2)
- SERPINB1 (serpin family B member 1)
- FGG (fibrinogen gamma chain)
- CCN2 (cellular communication network factor 2)
- CYB5A (cytochrome b5 type A)
- BST2 (bone marrow stromal cell antigen 2)
- CRISPLD2 (cysteine rich secretory protein LCCL domain containing 2)
- INHBA (inhibin subunit beta A)
- MSMO1 (methylsterol monooxygenase 1)
- DPYSL3 (dihydropyrimidinase like 3)
- FN1 (fibronectin 1)
- TFPI (tissue factor pathway inhibitor)
- CPS1 (carbamoyl-phosphate synthase 1)
- SULT1A1 (sulfotransferase family 1A member 1)
- CFD (complement factor D)
- ADGRE5 (adhesion G protein-coupled receptor E5)
- GRK5 (G protein-coupled receptor kinase 5)
- STON1 (stonin 1)
- MSX1 (msh homeobox 1)
- GPRC5A (G protein-coupled receptor class C group 5 member A)
- PFKFB3 (6-phosphofructo-2-kinase/fructose-2,6-biphosphatase 3)
- ASPH (aspartate beta-hydroxylase)
- PROCR (protein C receptor)
- PDLIM1 (PDZ and LIM domain 1)
- HMGCS1 (3-hydroxy-3-methylglutaryl-CoA synthase 1)
- PLAC8 (placenta associated 8)
- ISLR (immunoglobulin superfamily containing leucine rich repeat)
- AKR1B10 (aldo-keto reductase family 1 member B10)
- PALLD (palladin, cytoskeletal associated protein)
- GSTA4 (glutathione S-transferase alpha 4)
- 1060P11.3
- ADA (adenosine deaminase)
- PLIN2 (perilipin 2)
- WWTR1 (WW domain containing transcription regulator 1)
- CXCL6 (C-X-C motif chemokine ligand 6)
- STOM (stomatin)
- RBP1 (retinol binding protein 1)
- CDKN1A (cyclin dependent kinase inhibitor 1A)
- MARCKSL1 (MARCKS like 1)
- KRT19 (keratin 19)
- TMEM135 (transmembrane protein 135)
- DNAJC12 (DnaJ heat shock protein family (Hsp40) member C12)
- AOX1 (aldehyde oxidase 1)
- CD55 (CD55 molecule (Cromer blood group))
- TXNIP (thioredoxin interacting protein)
- CSRP1 (cysteine and glycine rich protein 1)
- SYT1 (synaptotagmin 1)
- FABP4 (fatty acid binding protein 4)
- LAMB1 (laminin subunit beta 1)
- AKAP12 (A-kinase anchoring protein 12)
- PEG10 (paternally expressed 10)
- FBLN5 (fibulin 5)
- THBS2 (thrombospondin 2)
- TWF2 (twinfilin actin binding protein 2)
- SPON1 (spondin 1)
- MFAP2 (microfibril associated protein 2)
- SOX4 (SRY-box transcription factor 4)
- LIPA (lipase A, lysosomal acid type)
- IER3 (immediate early response 3)
- CCN5 (cellular communication network factor 5)
- LDLR (low density lipoprotein receptor)
- SLC16A4 (solute carrier family 16 member 4)
- PBX1 (PBX homeobox 1)
- TCF7L2 (transcription factor 7 like 2)
- ENPP1 (ectonucleotide pyrophosphatase/phosphodiesterase 1)
- CEACAM6 (CEA cell adhesion molecule 6)
- NCAM1 (neural cell adhesion molecule 1)
- GADD45B (growth arrest and DNA damage inducible beta)
- GSTA1 (glutathione S-transferase alpha 1)
- MVP (major vault protein)
- SCD (stearoyl-CoA desaturase)
- FNBP1L (formin binding protein 1 like)
- VAT1 (vesicle amine transport 1)
- TPD52 (tumor protein D52)
- WIPI1 (WD repeat domain, phosphoinositide interacting 1)
- NFIL3 (nuclear factor, interleukin 3 regulated)
- G0S2 (G0/G1 switch 2)
- ALDOC (aldolase, fructose-bisphosphate C)
- LYVE1 (lymphatic vessel endothelial hyaluronan receptor 1)
- LIMCH1 (LIM and calponin homology domains 1)
- MLLT11 (MLLT11 transcription factor 7 cofactor)
- INSR (insulin receptor)
- RAB29 (RAB29, member RAS oncogene family)
- IL32 (interleukin 32)
- DAPK1 (death associated protein kinase 1)
- FADS1 (fatty acid desaturase 1)
- FADS2 (fatty acid desaturase 2)
- GULP1 (GULP PTB domain containing engulfment adaptor 1)
- NRCAM (neuronal cell adhesion molecule)
- SERPING1 (serpin family G member 1)
- RARRES2 (retinoic acid receptor responder 2)
- FGB (fibrinogen beta chain)
- MYO1B (myosin IB)
- DUSP5 (dual specificity phosphatase 5)
- GLRX (glutaredoxin)
- CORO1A (coronin 1A)
- AREG (amphiregulin)
- MSN (moesin)
- CEACAM1 (CEA cell adhesion molecule 1)
- EZR (ezrin)
- IFI27 (interferon alpha inducible protein 27)
- ALOX5AP (arachidonate 5-lipoxygenase activating protein)
- INSIG1 (insulin induced gene 1)
- SAT1 (spermidine/spermine N1-acetyltransferase 1)
- MAP1LC3B (microtubule associated protein 1 light chain 3 beta)
- KLF6 (KLF transcription factor 6)
- LITAF (lipopolysaccharide induced TNF factor)
- HMOX1 (heme oxygenase 1)
- LGALS1 (galectin 1)
- TPM2 (tropomyosin 2)
- PIK3R3 (phosphoinositide-3-kinase regulatory subunit 3)
- RAB31 (RAB31, member RAS oncogene family)
- EFNA1 (ephrin A1)
- MIR22HG (MIR22 host gene)
- ID4 (inhibitor of DNA binding 4)
- MT1X (metallothionein 1X)
- NDRG1 (N-myc downstream regulated 1)
- BTG1 (BTG anti-proliferation factor 1)
- ARHGEF18 (Rho/Rac guanine nucleotide exchange factor 18)
- TREM1 (triggering receptor expressed on myeloid cells 1)

Decreased expression (54):
SUV39H1, TUBB4B, FGFR3, NAAA, TYMS, FEN1, MICALL1, MRPS2, CST3, CCL19, ING3, FOXM1, RNF6, ICAM3, ZWINT, CCNA2, KCTD12, SPAG7, IGFBP7, USP1, IL1RN, CCNB2, POLE3, DST, SPRR1A,
SMC2, SPRY2, TOR1A, GSTZ1, RFC2, NKX3-1, JADE2, LIG1, SLC7A1, CCR2, ATF5, DOCK10, CYB561, MRPS35, ODC1, CXCL11, TACSTD2, LTF, MAL, ENPP2, RAD51AP1, GALNT3, GINS2, ADI1, SPRR1B,
NIBAN1, LMNB1, CDC25A, MMP12
